Dnmt1 Maintain Perinatal Epithelium GSE67363 1
Mus musculus, Enrichr library RNAseq Automatic GEO Signatures Mouse

Study: GSE67363
Set type: genes differentially expressed between conditions of a GEO RNA-seq study

Up-regulated or higher (250):
Osbpl6, Gm6309, Chd9, Cdh19, Dnah2, Tuba3a, Lamtor3l, S100b, Dusp14, Sct, Gstp2, GM10040, Dpep1, Xlr5b, Dazl, Krtap5-5, Saxo4, Asz1, Arhgef18, Slco1a6, Cldn1, Gsta4, Clvs1, Cldn4, Rnase2b,
Gm34144, Tex13b, Cmc2, Apobec3, Elobl, Ipp, Gpx3, Rnf183, Rhox5, Lgals3, Mrc1, Sprr2a2, Hes7, Tm9sf5, Ang4, St3gal5, Kif24, Dppa5a, Wdr49, H2-T27, Anxa2, Zmat3, Slc25a31, Trf, Hip1,
Apobec2, Bglap3, Kyat3, Erdr1x, Tdrp, Slc7a3, Afp, Hormad1, Slc2a2, Chac1, Ggt1, Inhbe, Sgip1, Hsf2bp, Or5h25, Lyz1, Gm4764, Cpt1b, Slc1a4, D830030K20Rik, Pramel3e, Fuca2, Gm16570, Abhd2, Susd2,
Ggh, Slc15a2, Bckdhb, Apoh, Cnbd2, Lgmn, Tst, Cdkn1a, Cnpy1, Or2q2-ps1, Dtwd2, Patj, Gm1110, Reg4, AF067063, Ikzf2, Magea3, Apoc3, Arsg, RP23-116P5.1, Cdhr5, Pde3b, Cpne8, Cym, Dpep3,
Rhox2a, Zfp750, Slc46a3, Or5ac15, B4galt6, Or4f56, Morf4l2, Ceacam18, Psrc1, Haus5, Cfap74, Mov10l1, Gal3st2c, 4930521O11Rik, Il1a, Ctrb1, Hpgds, Ctsh, Glyctk, Nfxl1, Phlda1, Amdhd2, GM9864, Atf5, Pira2-ps2,
Eepd1, Tmem174, Pnma5, Gm10251, Cep112, Ccnb1ip1, Csf1r, Tuba3b, Enpp7, Fmo1, Gm4779, Adm2, Snx20, Raet1e, RP23-202K1.1, Dcaf8l, BC035947, Slc47a1, Rhox2h, Parp3, Naga, Rpl39l, Gramd1b, Lrp2, Ifi213,
Tubb2a, Podxl, AC182748.3, Vmn2r-ps11, Gramd1c, Zfp575, Ctsl, Npl, Mnd1, Tex19.1, Npc1l1, Tmem252, Ifitm3, Ldhd, Ehbp1l1, Psg23, Trib3, Rps4l, Trap1a, Man2b2, Zwint, Serpinb1c, Krt20, Ifit1bl2, Gm10693,
Postn, Septin4, Strc, Nes, Kcnh1, Pros1, Hs3st1, Pdzk1, Tex12, C1qtnf12, Sco2, Hamp2, Vcan, C3, Rab3gap1, Cldn19, Tex19.2, Trim5, Fmr1nb, Sycp1, Sos2, Igsf11, Gm6641, Asns, Atg9b,
Spp2, Stag3, Magea2, Pkd1l2, Igsf23, Apoc1, Zfp69, Sis, Ccng1, Lrrc8d, Slc60a2c, Cxcl16, Ccdc110, Arhgap44, Tcf23, S100a6, Leap2, Slfn4, Gdpd3, Noct, Defa-ps15, Cyp2d26, Defa30, Egr1, Spmap2l,
Card6, Gm16327, Slc38a3, Stx18, Wdr31, Slc38a6, Il4ra, Ccdc120, Miga1, Areg, Mfge8, Ash2l, Suv39h2, Lipo5, Selenop, Tstd1, Pid1, Nopchap1, Rdm1, Bst1, Col18a1, H2bw2, Cd36, Atf3, AI481877

Down-regulated or lower (250):
2810459M11Rik, AA986860, Aamdc, Acaca, Acvr1c, Adh6a, Adra2a, Ahcy, Akap1, Aldh6a1, Amot, Ankle1, Ankrd10, Anln, Apex1, Arhgap11a, Arhgap19, Arhgef39, Arl6ip1, Aspg, Aspm, Atp13a3, Atp8a1, Aurkb, Auts2,
Bahcc1, Bbs9, Bcl11b, Bfsp1, Birc5, Bpnt1, Bri3bp, Camk1d, Capn13, Casp2, Ccna2, Ccnb1, Ccnb2, Cd200l1, Cd24a, Cdc20, Cdca2, Cdca3, Cdca5, Cdca8, Cdh4, Cdk5rap2, Cdx2, Celsr2, Cenpa,
Cenpe, Cenpf, Cenpi, Ces2a, Chdh, Chmp4c, Cldn15, Cluh, Cndp1, Cnot7, Coq8a, Cps1, Cracdl, Ctnnal1, Cyp2c66, Cyp2s1, D630039A03Rik, Dbf4, Dcdc2c, Ddx3y, Dhcr24, Cit, Dhtkd1, Dmbt1, Dnmt1,
Dsn1, Dsp, E2f8, Eif2s3y, Eif4b, Eif4ebp2, Esrp1, Esrp2, Fads1, Fads2, Fam98c, Far2, Fgfbp1, Foxm1, Foxp1, Fras1, Fsbp, Fubp1, Fzd5, Ggt6, Gid4, Gm10039, Gm1123, Gm11735, Gm12254,
Gm12537, GM13225, Gm16503, Gm20696, Gm21411, Gm27149, Gm4017, Gm5784, Gm7331, Gpr15lg, Gpsm2, Gpx1, Gstm1, Gstm2, Gstm3, Gvin-ps3, Gvin-ps5, Gvin1, Gvin5, H1f5, H2ax, Hao2, Hif3a, Hjurp, Hmga1,
Hmga2, Hmmr, Hnf4g, Homer2, Igf2bp1, Incenp, Iqgap3, Irs2, Ivns1abp, Kdm5d, Kif11, Kif15, Kif20b, Kif21b, Kif23, Kif4, Klf5, Knl1, Lbr, Lgr4, Lrig3, Mad2l1, Mal2, Mastl, Mcm10,
Mcoln2, Mgam, Mgst3, Mis18bp1, Mki67, Mlxip, Mro, Ms4a18, Mthfd1, Mx2, N4bp2, Ncapd3, Ndc1, Nek2, Nlrp6, Nop56, Nr5a2, Nsdhl, Nucks1, Nup160, Nusap1, Osr2, Pabpc1, Pabpc4, Papss1,
Pdcd4, Pdk1, Pdss1, Pja1, Plekhb1, Plk1, Plppr3, Pou2f1, Prc1, Prkar2a, Prlr, Prom1, Prpsap1, Ptprt, Pycard, Racgap1, Rad21, Rangap1, Rasgrf2, Rassf5, Rbbp7, Rcc2, Rccd1, Reg1, Rnf141,
Rnf26, Rph3al, Rpl10a-ps1, Rpl29, Rpl36a-ps2, Rps6-ps4, Scml4, Sdr16c5, Selenbp1, Serinc3, Sfrp5, Shmt1, Slc18b1, Slc19a1, Slc25a37, Slc26a3, Slc4a5, Sms, Sorl1, Spata24, Stard4, Stil, Tacc3, Tcaf2, Tcf20,
Tecr, Tfdp2, Tfrc, Ticrr, Tk1, Tmem236, Tmem65, Tmem94, Trim2, Trim71, Ttn, Txlng, Uaca, Ube2c, Uevld, Ugt1a5, Ugt1a6a, Unc5cl, Uty, Vdr, Vps13d, Wee1, Zan, Zdhhc13, Zkscan3
